Set: CPC012 VCAP 24H-BRD-K74797618-10.0
Species: Homo sapiens
Database: Enrichr library LINCS L1000 Chem Pert
Set type: genes differentially expressed after treatment with a drug or compound
Resource: https://clue.io/

Up-regulated or higher (138):
CSN3 LIMCH1 DPT ERGIC3 MAIP1 PNLIPRP2 HEG1 PTK2B CLDN8 EDEM3 SOX11 AKT3 APPBP2 CCDC25 DMAC2L NQO2 EPOR SLC30A10 AMT APEH RGS5 IQGAP1 DRD1 DERA AMIGO2
CASKIN2 GREM1 MAP2K3 ANXA2P1 SIKE1 CLASP2 CLN3 MBNL1 NR2F6 DTL ALDOB LYRM1 CCNB1 CCHCR1 LOC644450 TMEM258 MYLK RETREG2 KAT7 ELP4 CDHR1 BNC2 P4HA2 ANKRA2 EP300
MPC2 NOSIP GOSR1 DHRS2 FAM234B CANT1 GRM1 STK10 MBNL2 PPP1R14B ATAD2 CRYZ ERLIN1 CEBPD BLCAP CYP2U1 APOE MAU2 ATP2A2 RFPL2 TEX41 AMZ2 ANKRD12 ASIC2 NOC2L
CAPN1 EPS8 FAM53C CALCRL ITGB3 GSTM1 PLXNA1 PRY AP3S2 BFAR CDH15 CTF1 CD81 DCUN1D4 SPINK2 CEP135 HSPH1 ST3GAL6 CEP97 BAG4 CEP170 SLC35F6 EGOT HNRNPH2 SOCS2
QTGAL CREBL2 CXCR1 RPAP1 PSMC6 RPL18 PLEC SPACA9 ZNF586 LOXL1 CCNA2 B3GALT2 GPAA1 STK25 SYNGR3 PMPCA KHDRBS3 SCCPDH HADHA ABCA1 PKP3 ASAH1 RNMT RABL6 DAG1
CCR3 RFX1 HCG4B FRS2 PNKP DYNLT1 GAPDH BAZ2A POLD4 NPBWR2 TP53 WASHC3 HDGFL3

Down-regulated or lower (56):
ABCC5, ABHD6, ANKHD1, APOA1, ARF1, ARHGAP22, ATAD2B, ATP5PO, BCL6, CABIN1, CDC42EP4, CEP164, CES1, COL4A3, CYP2C9, DKFZP434A062, EZR, FAM149B1, FXYD7, GAPDH, GM2A, GMFB, GPATCH1, GPR85, GRHPR,
HS6ST1, IDH3A, IFNW1, IGF2R, IGFALS, INHBE, IRF5, KCNB2, KCNF1, KCNJ12, KCNK15, KDM4A, KIR2DS5, MOCS2, MTF2, MYO1F, NRG1, NRP1, P2RY14, PCMT1, PPP1CA, PRKCI, PRKG1, RAB3GAP2, SLC17A7,
SMNDC1, SPTAN1, TOX4, TSLIG2, YRDC, ZC3H7B
